Perturbed factor: FOXK1 (DataSet_03_089)
Organism: Homo sapiens
Source: KnockTF
Method: differential expression after knockdown or knockout of a transcription factor or cofactor; direction is not given

Most changed genes, in the source's order (500):
FOXK1 FGG PRG4 GPNMB XAF1 MUC13 KRT17 NEGR1 IFI44L CTH FOLR1 LIPN CRYAB IFI44 GCNT3 NCF2 FABP3 OR2B6 NMRAL2P OAS2 CCL2 LIPH RSAD2 CP C3
SAMD9L TDRD7 C4BPA SLPI SSBP2 SLC16A6 CYP24A1 C18orf32 IFI6 PDE2A CFH DCN NRP1 CXCL10 CCN3 SERPINE2 TAS2R20 SERPINI1 MIR520C RIGI TAS2R14 SP100 CYP2R1 HERC5 IFIT2
CCDC68 B3GAT3 IFIT3 AOX1 REP15 CPA4 OR8H1 IFI27 MIR181B1 LCN2 RXFP1 TBX3 IFIT5 MFSD6 IFIH1 CFB MAP3K13 TSHZ2 CD22 SLC22A4 NR4A2 ABCC3 IFIT1 OR2T27 PSG3
S100P MMP12 TBC1D5 IFNA10 LYPD3 SNORD115-44 TAS2R46 CASP9 H2BC14 ZNF204P ZNF283 THNSL1 LPAR4 ALPP ORM1 KRT14 PKP2 ZNF846 RBKS TAS2R31 KLF4 PLSCR1 ACAA1 USP1 USP18
PTGR2 SAMD9 OR8K1 H2BC12 GPRASP2 ZNF831 ADGRL1 APOL1 H3C6 PRKAG1 VN1R1 CRISPLD2 WNT7B SERPING1 GPR37 TM4SF19 TAC3 AKTIP TGFBR1 TNXB PBLD DDX60 OR7A17 DGCR11 COL15A1
ZNF578 NPY6RP CDKN1A TRIM48 FIG4 DHX58 EPCIP-AS1 COL8A1 CLIC6 OR5H6 SLCO1C1 ERMP1 ZNF512 KYAT1 MEIG1 SNORA16B UGT2B11 ZNF706 PNPO OR7E5P CLYBL CDC14C UGT2B10 PDK4 FAP
ASPHD1 C9orf152 PCOLCE2 DSEL UGT2A3 LIPK CCL28 WARS1 LMX1B PSG6 APLP1 MYO1A SLC6A19 NAA15 ATXN1 TMEM175 BCO2 TMED3 SPIC ARHGEF9 FBXO36 SLC22A25 SAGE1 GPR21 DUSP5
OR4D9 TXNIP TNS3 IFI16 FGFR4 PLPPR2 PLAC8L1 PSG5 H2BC11 SNAI2 OASL OR10G4 GPCPD1 SLC25A20 HMG20B KAT2B LGALS8 STYXL1 SCARNA4 SMOC1 UBA7 OR10K2 H4C4 GSTM4 PI3
CDC42EP3 ARB2A FKBP11 SNORA54 TIMP3 SNAI3 HSP90AB3P IMPG2 CDH12 GPR39 SLC12A3 LCE2C EDA2R IL15 TGFB2 LINC02901 TNS2 SPARCL1 SNORD37 SLC48A1 ACAT2 OR2A12 PIK3AP1 HSP90AA6P ID2
OR52N4 RPL23AP53 RPL22 CC2D2A HSP90AB2P TRANK1 POLI ZNF737 ETNK2 BPNT1 KLHL38 LGALS9 SLC22A5 TJP3 NOG APOLD1 GEMIN8 CABP2 CCT8L2 SYT4 SNORD115-35 CKMT1A CKMT1B PRKCA CHCHD7
OR7E37P CACNA2D3 PSG7 MR1 SLC9A9 SPANXC SLC12A7 SNORD61 MIR9-1HG DPPA2 CCL5 DPYD NEXN OVGP1 LOC100133315 GGPS1 NTS PRG2 CHP2 HCFC2 C5 ACY1 DLX3 SLC2A3 CALML4
SRGAP3 ITGAV LAMB1 ZC3HAV1 LCE3D ARHGDIB TNFAIP3 PSCA PSD3 COL12A1 ZNF493 KRABD5 FTHL17 SCARNA9L GIPC3 BCKDHB NIPSNAP3A OR4N4 ASCL2 B4GALT4 ARHGAP28 UGGT2 GKN2 TAPBPL OR8J1
AKAP6 NIPAL1 TMEM53 SNORD116-25 MIR16-2 USP3 SVIP OLFML2A SACK1A VN1R4 DDX60L SCFD2 TM4SF5 TSPAN33 ITPR1 ABTB1 SPTY2D1 PARP9 GABARAPL1 SERPINE1 ANKRD1 NAIP TINAGL1 CAND2 STOX1
NKIRAS2 ADARB2 SERPINA4 TCP11L2 TTC22 GBP1 CLIP4 ASB1 OR13D1 MCAM MYLK3 ZNF547 POM121C LRP4 MCUB IL24 COG4 CNGA1 GPR18 CDH10 MIR21 HSD17B7P2 IFI35 P3H4 NSUN3
TAS2R40 TIGAR THEM5 EFHD1 TNS4 DHODH KIF3C UBE2NL FANCF MIR34B NCCRP1 ST3GAL3 MIR32 RPL22L1 FOXF2 ZDHHC23 UNC13B ST6GALNAC4 ARSI SYNJ1 TRIM50 POFUT2 ANKS1B MIR10A TLR1
KICS2 ATP1B3 TRIM21 ZKSCAN1 ZNF717 NKD2 FAM124A MFAP5 KCNK12 DDX3Y TMEM205 FGA KRTAP6-2 MAPRE3 OR10A6 CEACAM1 OR2G2 MEGF9 SPRR2E FBLN5 C6orf89 SPHK1 RAG2 CLEC4GP1 INHBA
PRSS48 RGS5 TAS2R4 PTPRN2 MIR30E PPM1L RECK VIT SPAG9 RHEBL1 DDR1 SYF2 CC2D2B LPAR5 HTR1D GAD2 TLL1 ZNF585B RGMA STRA6 GPR183 H4C8 IL6 AGR2 SGMS2
C5AR1 L1CAM LINC02903 FUT7 MMP26 MMP7 PLCD4 HMOX1 RBM44 NPY1R FFAR2 AQP4 PCDH17 C11orf87 SNED1 PDZK1 CYP3A4 TXN BICC1 TRAPPC1 LRRC3B ANKRD7 MIR215 EDEM3 PTGES
KRT19 LAMB3 ZSCAN30 PKN1 TATDN1 MFSD1 GPC5 RAB27B RAB20 TYW1B FAM106A C7orf25 FUT5 HBB OR51D1 PBX1 ZNF841 TLR3 VSTM2B ANO2 SMAP2 SIGLEC16 SULT4A1 ZNF549 RPL27A
PER2 ADCY8 ALG14 GABARAPL3 CLDN1 ADAMTSL4 SATB2 UBL3 EDEM2 SNORD115-25 PIP4K2A TSPAN13 EIF4A3 RALGPS2 LOC284788 GPR146 RAD9B DEFB133 CAPG MS4A10 CXorf58 TTC39B ALLC DDB2 JAKMIP2
